Otx2_KO_GDS4440_143_mouse_fourth ventricular choroid plexus tissue
Mus musculus (genes given as human orthologs), Harmonizome dataset GEO Signatures of Differentially Expressed Genes for Gene Perturbations

Study: GDS4440
Link: http://www.ncbi.nlm.nih.gov/geo/query/acc.cgi?acc=GDS4440
Set type: gene perturbation
Association: gene-gene associations by differential expression of gene A following perturbation of gene B
Measurement: gene expression by microarray

Increased expression (216):
ABCA3, ABITRAM, ACSM3, ACTA1, ADCK5, ADCY2, ADCY8, ADGRE1, ADM, ADM2, AGTR2, ALCAM, ALDH1A2, AMPD3, ANKZF1, ANXA3, APBB3, APOD, ARHGAP20, ASNS, ATP1A2, ATP6V1H, AZGP1, BACE1, BATF2,
BIN3, BLNK, BLOC1S6, C1QTNF3, C2CD5, C9, CALB2, CBLC, CBLN2, CCN3, CDH1, CENPO, CKLF, CLDN11, CLDN4, CLDN8, CNEP1R1, COX4I2, CP, CRISPLD1, CTHRC1, CXCL10, CXCL14, CYP26B1, CYSLTR1,
DDAH1, DDX17, DHH, DKK2, DMRTA1, DNAJC5, DPF1, DPYD, E2F6, EMC10, EPHA6, F13A1, FAM181B, FBLN7, FBXO43, FEZF1, FGF19, FJX1, FKBP5, FMOD, FRG1, FUT7, GABRP, GBP2, GBP6,
GCNT1, GDPD2, GJB2, GJB6, GOLPH3L, GOT2, GPANK1, GPR143, GPR34, GPR50, GPR68, GRIA1, GXYLT2, H1-10, H2AZ2, HHEX, HOPX, HOXC10, HSF2BP, HSPA9, IL1RAPL2, IL36B, IPO9, ITGAE, ITGBL1,
IYD, JDP2, JPH4, KCNK16, KCNK2, KLF12, KRI1, KRT14, KRT15, KRT5, L1CAM, LASP1, LRCH4, LSM14B, LY86, LYVE1, MAST3, MIPOL1, MIS12, MMP17, MPZL2, MRPL18, MRPL32, MYH3, MYL11,
MYOG, NALCN, NCBP1, NECAB1, NIPBL, NSD2, NUB1, NUCKS1, NUDCD2, NUPR1, OSR1, OTUD7A, P2RX2, PAMR1, PCP4, PDE7B, PFDN5, PIGH, PLA2G2D, PLPPR1, POU2AF1, PPFIA3, PPP4R2, PRKRA, PTCH1,
R3HDM2, RAB30, RANBP3L, RASSF10, RBM10, RCVRN, RDH13, REXO1, RFC2, RGS7BP, RHOH, RNF141, RNF19B, RNF215, RRP12, RSPO1, S100B, SAFB2, SCAMP2, SEMA3E, SERPING1, SH3BGRL3, SHOX2, SLC24A3, SLC26A8,
SLC39A6, SLITRK1, SNCG, SNED1, SNRNP25, SNX15, SPARCL1, SPOCK3, SPP1, SRPRA, SRXN1, SSTR1, STBD1, STRC, STRN4, SUFU, SULT4A1, TFDP1, TGFB3, TGFBR2, TGM4, TMEM178A, TMOD1, TMTC4, TNNC2,
TNNT1, TRMT2B, TUBA8, UFD1, USP21, VNN1, VPS39, VPS4A, WDR70, WIF1, WNT4, ZFYVE19, ZNF296, ZNF703, ZNF704, ZSWIM4

Decreased expression (258):
NDUFB3, TSPAN33, AASS, CSGALNACT1, GPR27, MITF, AFG3L2, LDHAL6B, UBE2U, RBM14, RLBP1, ABHD3, WSB2, DNALI1, OXSR1, SAC3D1, FAM171B, MGAT4B, WFIKKN2, RDH5, PLPBP, SLC5A6, DEUP1, VAT1L, KPTN,
LYN, EMB, CRHBP, RPL3L, A2M, MORN5, NOD1, SNAP91, PDE6C, SLC16A9, FOLR1, MRPL11, CLYBL, OCLN, TSTD2, FAM81A, PRKCQ, OTUD1, SPATA18, ROCK2, CEP162, CERS4, TOM1, IL33, COL25A1,
SLC24A1, BLOC1S2, LOC100130301, MASP2, PENK, GDF5, CCDC126, IMPDH1, CBX2, DOCK1, PLPPR4, ZFP14, TNS4, GCA, GALNT7, OTOR, ACAD8, CCDC33, ULK1, SPAG17, SAG, PIGR, ACSL4, CST9L, IQCK,
DEPDC1B, RAB20, FBXW2, ZMYM3, SLC4A10, CADPS2, SLC22A24, SVOPL, MED24, TBC1D9, MUC15, ANAPC16, EPB41L4A, SLC66A3, CYB561D1, ZDHHC9, SGMS2, FABP4, SEMA3C, TMPRSS11A, PEX14, ABCA4, SLC2A12, HTR2C, DDIT4L,
TMTC1, ELOVL7, NQO1, FANCD2OS, SV2A, SOSTDC1, PIP5K1B, COL4A4, PRKAA2, COL8A1, COL4A3, STAU2, RAD18, STOX1, SHISA2, LRRC23, HCFC2, INPP5J, GPM6A, RILP, CCDC85A, PPFIBP2, ATP11C, PNMA1, SRSF9,
MMP10, CSN2, H2BW2, ZNF277, EPHX1, TFEB, AMER2, HCAR1, PMCH, DNAI1, SULT1C3, SLC29A4, PFKP, AK8, MYRIP, ZBED3, TSSC4, ASB17, SLC4A5, SURF1, KCNA7, NPNT, NDUFA7, SH3GLB2, CDS1,
ATP5MF, GALNT13, FANCC, PDC, PLBD1, SEPTIN4, SLC31A1, ATP2B2, HSPB6, GNG4, SLC22A8, ATP2B3, MANSC1, DAPK1, BCL2L12, IZUMO3, VWA3B, RPS6KC1, NFS1, FASTKD3, HLA-A, CCDC146, FCN1, PSD2, E2F7,
PCDHB1, NFKBID, WDR17, TBC1D2, RD3, TAP1, AMMECR1, ANGPT1, KCNG4, B4GALT7, ZMYND11, CLEC18B, SNRPD1, BLOC1S4, TTC39B, ITGA4, ME1, KLK4, GTPBP8, SORT1, MOSPD1, TRHDE, MAN1A2, ARSG, POMP,
ASIC1, MRPL41, HFE, ERMN, DYNC1I1, ORC1, SYNJ1, RBM18, RGL2, PON1, MYO5B, TUFT1, PIGX, TRPM3, NCBP2, NPEPPS, LYRM2, CA14, MYB, MIP, TCFL5, TLL1, COL9A3, FGF12, IVD,
RGS12, DHDH, NF1, VLDLR, PAX5, CACNG7, EPOR, MAMDC2, LRRTM3, CCNO, ZMYND10, EPC1, THAP2, DAPL1, BAIAP2L1, KCNE3, TMEM72, MRAP2, TTC9, ARHGAP15, POLR2I, GLIS1, SLC6A15, PDCD7, KCNV2,
UBE2O, BDH1, STEAP1, CRLS1, ADAMTS8, NOC4L, SYT9, UQCR11
